Gene set: REM2
Species: Homo sapiens
Database: Harmonizome dataset CM4AI KOLF21J CRISPRi Gene Perturbation Atlas
Description: RAS (RAD and GEM)-like GTP binding 2.  (NCBI Entrez Gene Database, 161253)
Set type: gene perturbation
Association: gene-gene perturbation associations by differential expression of gene A following perturbation of gene B
Measurement: gene expression by RNA-seq

Increased expression (244):
SERPINE3, CLRN2, VPREB3, CACNA1G, CNKSR1, LAT, ITK, POPDC2, GOLGA6L10, KRT86, SYTL3, GIPR, LRRC8C-DT, HSD17B1, IFIH1, DOK1, MTNR1A, ART1, ITGBL1, OR2A1, WNT4, HRG, TM4SF19, NDST3, PDE6A,
MEGF6, PIGZ, OR52A5, MAP3K7CL, ERV3-1, PGAM4, CYP2E1, UPK3A, ABCC9, SEZ6, SLC6A5, CSRP3, FGF21, SCN2B, GIP, LRRD1, GFRA3, OR1A1, OTUD6A, DLX4, BSX, GUCY2F, TDRD9, C2orf80, OCSTAMP,
MAGED4, ZNF345, ADAT3, LGR5, LRRC63, DTX3L, ARSF, MFAP2, ZNF660, NDST4, TOMM20L, LEPR, AADACL4, KCNJ9, PDE7B, PTH2, OLIG1, XCL2, GABRA4, SFXN3, CYP26A1, OR5H2, FYB1, PNMA8B, RAG2,
YIPF7, CLDN14, CCER2, PHF11, CNNM2, CBLIF, TBC1D3L, ANKRD53, TTLL13, ATPSCKMT, CPHXL2, CPNE8-AS1, LOC124906010, SPAAR, GREP1, HNRNPA1L3, SELENOV, UBE2L5, GARIN1A, DUSP29, JAML, DNAAF8, MAGIX, C1QA, LTBP1,
GDA, GNAI3, REG4, CAPN11, OR2A14, LOC390937, ELAVL4, CPNE7, NRN1, GOSR1, APC2, EDAR, CD48, NDUFV1, UBE2QL1, HNF1B, LTB, DLK1, MS4A13, GSC, EXOC3L4, RNF113B, CCDC97, UROC1, MS4A6E,
GRPEL1, OR56A4, TRIM50, FIBIN, ODF1, AGXT2, LMOD3, VWA3A, RRH, VPS53, CHKB, SIAH3, TEX12, CD248, CDH10, POLR3D, DNAH12, CSTA, RSPH10B2, SPANXN4, DPRX, CRYBB2, CXCR2, GLOD5, FAM163A,
KLF2, GOLGA6B, MESP1, CEL, DCTN2, NKX6-1, ADAP2, RIN1, ESPNL, ADAM12, C10orf105, ZBTB7C, PPCDC, STRC, MB, GOLGA8J, SLC25A34, LOXHD1, HMGB4, ART4, TPPP3, DMRT2, DLX3, DAPL1, TRABD2B,
F13B, NID2, FBN1, CLEC4A, NFYA, LRRC26, RGS11, BMP5, ICAM5, LOXL4, SPIN1, GCSAML, TNMD, AHSG, HEPACAM, CHIA, PPP1R3G, SDSL, SLCO1C1, IRX3, CD3E, ANXA2R, PTGS1, MYO16, CLEC14A,
KLLN, SP6, HMX3, KCNU1, NMUR1, SERTM1, ZNF34, TPH1, TMPRSS15, CDC25A, DNAJB13, NIM1K, ABCA13, TCF21, HCAR1, BOLL, PLA2G4D, CPE, DCAF12L2, PRF1, PCDHGB4, NACA2, ARHGAP20, SLC7A4, ANKRD2,
CLCNKB, TICAM1, C10orf90, KCNH8, PNN, CBFA2T2, ATP2B1, PHLDB2, SGCZ, NIN, SUB1, ERCC6L, NDUFC1, DDX52, RANBP17, VSIG10L, LSM6, DENND5B, TSR3

Decreased expression (123):
VSTM5, TRIM21, ATP12A, KRI1, KCNJ3, ATP6V1G2, DNAH3, RDH12, AGER, SMIM36, CDC42EP5, MTF2, SFXN4, MED17, FAM114A2, NDUFB7, IDUA, CCL2, USF1, RASA4B, PCDHB9, NBEAL1, ITIH4, PGAP3, TMEM129,
TGFBR2, NMNAT1, PSMF1, ECHDC3, MAGT1, ARSJ, SLC23A3, PGAM2, LOC102723564, ROBO4, PLCB1, PILRA, MYH2, CAPN9, ADSS2, CNOT9, GRAMD2A, H2BC12, CFAP141, CFAP73, EID2, UBXN8, SCG2, LRGUK, WRAP73,
KLF13, LBHD1, PRB3, FNTA, CATSPER2, TMEM200A, NHLRC1, SPDYE12, GPHRB, EMB, TMEM242, FAT2, POC1A, TOB2, TBKBP1, MBOAT4, TTLL10, FBP2, BECN1, PPIE, FDFT1, NTF3, ZCCHC18, GRIN3A, SEC14L4,
NIF3L1, GABRR1, ZNF674, ACLY, RUFY4, CCDC177, WNT5B, MYOZ1, GSDMA, ACADL, TRAF4, VASH2, TP53, RNASEL, ANXA5, SPDYE2B, C19orf81, RTN4RL2, TARBP1, REEP1, PSMA7, PDE11A, STAB2, TAMALIN, ZNF470,
SYT15B, HCN2, ZNF695, MOCS1, SLCO1A2, ZNF736, SLC38A1, EID2B, ANO7, ST7L, SMPDL3B, IL17RB, NECAB2, NEURL1, UBE3C, CDC42EP2, CENPQ, TP53BP1, ZNF93, HTT, EMX1, RHPN2, TUT4
